Organism: Homo sapiens
Source: Harmonizome dataset CMAP Signatures of Differentially Expressed Genes for Small Molecules
Set type: small molecule perturbation
Association: gene-small molecule associations by differential expression of gene following small molecule perturbation
Measurement: gene expression by microarray

Increased expression (99):
- AAMDC (adipogenesis associated Mth938 domain containing)
- AASS (aminoadipate-semialdehyde synthase)
- ABCD4 (ATP binding cassette subfamily D member 4)
- ADCK2 (aarF domain containing kinase 2)
- APBB3 (amyloid beta precursor protein binding family B member 3)
- APOC1 (apolipoprotein C1)
- ARRB2 (arrestin beta 2)
- ASB7 (ankyrin repeat and SOCS box containing 7)
- ASIC1 (acid sensing ion channel subunit 1)
- ATP6V1D (ATPase H+ transporting V1 subunit D)
- BCKDHB (branched chain keto acid dehydrogenase E1 subunit beta)
- CA9 (carbonic anhydrase 9)
- CALD1 (caldesmon 1)
- CBFA2T2 (CBFA2/RUNX1 partner transcriptional co-repressor 2)
- CHRNB2 (cholinergic receptor nicotinic beta 2 subunit)
- CIB2 (calcium and integrin binding family member 2)
- CLU (clusterin)
- CNTNAP1 (contactin associated protein 1)
- COL3A1 (collagen type III alpha 1 chain)
- COQ7 (coenzyme Q7, hydroxylase)
- CSGALNACT2 (chondroitin sulfate N-acetylgalactosaminyltransferase 2)
- CYP26B1 (cytochrome P450 family 26 subfamily B member 1)
- DDX49 (DEAD-box helicase 49)
- DHODH (dihydroorotate dehydrogenase (quinone))
- DMPK (DM1 protein kinase)
- DMTN (dematin actin binding protein)
- EFEMP1 (EGF-like fibulin extracellular matrix protein 1)
- EFEMP2 (EGF-like fibulin extracellular matrix protein 2)
- EN1 (engrailed homeobox 1)
- ENTPD3 (ectonucleoside triphosphate diphosphohydrolase 3)
- ETAA1 (ETAA1 activator of ATR kinase)
- EYA4 (EYA transcriptional coactivator and phosphatase 4)
- FKBP10 (FKBP prolyl isomerase 10)
- FUT4 (fucosyltransferase 4)
- GALK1 (galactokinase 1)
- GEMIN8 (gem nuclear organelle associated protein 8)
- GLS2 (glutaminase 2)
- HEMK1 (HemK methyltransferase 1, mitochondrial release factors N(5)-glutamine)
- HIF3A (hypoxia inducible factor 3 subunit alpha)
- HOXC8 (homeobox C8)
- IDH2 (isocitrate dehydrogenase (NADP(+)) 2)
- IL1RAPL2 (interleukin 1 receptor accessory protein like 2)
- IRS2 (insulin receptor substrate 2)
- ISL1 (ISL LIM homeobox 1)
- KCNS1 (potassium voltage-gated channel modifier subfamily S member 1)
- KCTD15 (potassium channel tetramerization domain containing 15)
- KDM6A (lysine demethylase 6A)
- KLF12 (KLF transcription factor 12)
- KLHL25 (kelch like family member 25)
- KLHL28 (kelch like family member 28)
- KRT6B (keratin 6B)
- LAMP1 (lysosome associated membrane protein 1)
- LOC202181
- LRRFIP1 (LRR binding FLII interacting protein 1)
- MACF1 (microtubule actin crosslinking factor 1)
- MAP3K12 (mitogen-activated protein kinase kinase kinase 12)
- MDFIC (MyoD family inhibitor domain containing)
- MEIS3P1 (Meis homeobox 3 pseudogene 1)
- MYL4 (myosin light chain 4)
- NAA80 (N-alpha-acetyltransferase 80, NatH catalytic subunit)
- NAAA (N-acylethanolamine acid amidase)
- NF2 (NF2, moesin-ezrin-radixin like (MERLIN) tumor suppressor)
- NFKBIB (NFKB inhibitor beta)
- NPY1R (neuropeptide Y receptor Y1)
- PDE4DIP (phosphodiesterase 4D interacting protein)
- PDZD2 (PDZ domain containing 2)
- PKP2 (plakophilin 2)
- PLEKHO1 (pleckstrin homology domain containing O1)
- POLL (DNA polymerase lambda)
- PPP6R2 (protein phosphatase 6 regulatory subunit 2)
- PTCRA (pre T cell antigen receptor alpha)
- PXMP4 (peroxisomal membrane protein 4)
- RERE (arginine-glutamic acid dipeptide repeats)
- RNASEH2B (ribonuclease H2 subunit B)
- RWDD2A (RWD domain containing 2A)
- S100A11 (S100 calcium binding protein A11)
- SLC4A4 (solute carrier family 4 member 4)
- SMR3A (submaxillary gland androgen regulated protein 3A)
- SRC (SRC proto-oncogene, non-receptor tyrosine kinase)
- SRRT (serrate, RNA effector molecule)
- ST6GALNAC4 (ST6 N-acetylgalactosaminide alpha-2,6-sialyltransferase 4)
- ST7 (suppression of tumorigenicity 7)
- STMN1 (stathmin 1)
- SYNGR1 (synaptogyrin 1)
- TAF1B (TATA-box binding protein associated factor, RNA polymerase I subunit B)
- TCTN1 (tectonic family member 1)
- TMA16 (translation machinery associated 16 homolog)
- TMEM231 (transmembrane protein 231)
- TMPRSS4 (transmembrane serine protease 4)
- TRMO (tRNA methyltransferase O)
- UBTD1 (ubiquitin domain containing 1)
- USP34 (ubiquitin specific peptidase 34)
- USP7 (ubiquitin specific peptidase 7)
- WDHD1 (WD repeat and HMG-box DNA binding protein 1)
- ZFX (zinc finger protein X-linked)
- ZNF639 (zinc finger protein 639)
- ZNF778 (zinc finger protein 778)
- ZNF783 (zinc finger protein 783)
- ZNF84 (zinc finger protein 84)

Decreased expression (97):
IFT54 AMH FRMPD1 BMP4 ATG10 DUSP2 SCUBE3 TM4SF5 FKBP6 ANKFY1 PPEF1 REM1 FRMD1 MAB21L4 TANC2 DOK2 IQCC DNAJC28 CCNP CRISPLD2 BBC3 RUSC2 MYH15 DEPDC5 SHPK
LIPG HOMER2 CARD9 NPIPB3 BSPRY ADH7 FLT3 ACADS RHPN1-AS1 RPL10L CHST5 CD82 CIAO3 DNAJA4 MXRA8 PLG PIK3R5 SCRG1 TNFRSF13B GABRR2 GDAP1 S100A5 CHRNA10 FBXW4P1 PGGT1B
NR1I3 CCDC71 NPPA CD70 KMT5A HOXA7 PTPRCAP ARRB1 ZSCAN2 DUSP13B GMIP HHLA1 DHX35 NFKBIL1 BAHCC1 KREMEN2 HOXC4 INE1 TENM1 GREB1L C9orf40 H4C2 HSF4 CLSTN3 ST6GALNAC2
LRRK1 WDR33 SUGCT SGPP1 MMRN2 DAPK3 NABP1 CPAP KPNA4 C8orf44 LYL1 KCNS3 ZNF222 XRCC3 PIP OR7A10 MARK1 ATG2B DEAF1 SP4 PLEKHB1 LGALS4

Gene set: fulvestrant-7495
